CPC002 HA1E 24H-cy 208-243-10.0
Homo sapiens, Enrichr library LINCS L1000 Chem Pert

Set type: genes differentially expressed after treatment with a drug or compound
Resource: https://clue.io/

Up-regulated or higher (78):
ALG8, AMDHD2, ANKRD12, APOE, ASPN, ATP1B1, ATP6V0A1, BRD3OS, BTF3P11, CALY, CAST, CD81, CD93, CFLAR, CHAC1, CLASP2, COPS7B, COPS8, CPOX, CTNNAL1, CTSL, CYP2E1, DGCR6L, DYNC1LI2, DYNLT3,
ERG28, FAM182B, FKBP1A, G3BP2, GJD2, HUNK, IDUA, IFNA10, IGHM, IGHMBP2, IL12A, IPPK, ITGA7, ITGB1BP1, ITIH4, KAT8, KBTBD11, KCND3, KCNN4, KDM4A, KLHL26, KLHL27, KLHL9, KRT5, LIN7A,
LOC145678, LONP2, LRFN4, MAPRE3, MARS1, MLEC, MPP3, NPAS2, NR0B1, NR0B2, PCLAF, PCNA, PRAF2, RBKS, RFC5, SNRPD3, TAF4, TAF6, TAPBPL, TCP10L, TG, TJAP1, TNFAIP8, TXNRD1, YME1L1,
ZKSCAN4, ZNF10, ZNF862

Down-regulated or lower (53):
- APC2 (APC regulator of Wnt signaling pathway 2)
- CSGALNACT2 (chondroitin sulfate N-acetylgalactosaminyltransferase 2)
- CEP85 (centrosomal protein 85)
- CCL18 (C-C motif chemokine ligand 18)
- ADCY2 (adenylate cyclase 2)
- BUB1 (BUB1 mitotic checkpoint serine/threonine kinase)
- ARMC9 (armadillo repeat containing 9)
- BTF3 (basic transcription factor 3)
- CEP72 (centrosomal protein 72)
- CLDN7 (claudin 7)
- CPS1 (carbamoyl-phosphate synthase 1)
- DRAP1 (DR1 associated protein 1)
- GAP43 (growth associated protein 43)
- ASRGL1 (asparaginase and isoaspartyl peptidase 1)
- DNAL4 (dynein axonemal light chain 4)
- PPP1R17 (protein phosphatase 1 regulatory subunit 17)
- ATXN7L1 (ataxin 7 like 1)
- AP1M2 (adaptor related protein complex 1 subunit mu 2)
- CSH1 (chorionic somatomammotropin hormone 1)
- CPS1-IT1 (CPS1 intronic transcript 1)
- ALDH18A1 (aldehyde dehydrogenase 18 family member A1)
- ATP4A (ATPase H+/K+ transporting subunit alpha)
- FAM234B (family with sequence similarity 234 member B)
- NET1 (neuroepithelial cell transforming 1)
- CALU (calumenin)
- DLEC1 (DLEC1 cilia and flagella associated protein)
- CPNE6 (copine 6)
- GART (phosphoribosylglycinamide formyltransferase, phosphoribosylglycinamide synthetase, phosphoribosylaminoimidazole synthetase)
- THAP11 (THAP domain containing 11)
- NT5DC2 (5'-nucleotidase domain containing 2)
- AQP1 (aquaporin 1 (Colton blood group))
- GADD45B (growth arrest and DNA damage inducible beta)
- GRN (granulin precursor)
- ADAM17 (ADAM metallopeptidase domain 17)
- GORASP2 (golgi reassembly stacking protein 2)
- EPS8L2 (EPS8 signaling adaptor L2)
- AKT1 (AKT serine/threonine kinase 1)
- SMNDC1 (survival motor neuron domain containing 1)
- CROCC (ciliary rootlet coiled-coil, rootletin)
- ABCC6 (ATP binding cassette subfamily C member 6)
- DEPDC5 (DEP domain containing 5, GATOR1 subcomplex subunit)
- E2F4 (E2F transcription factor 4)
- C19orf53 (chromosome 19 open reading frame 53)
- HMGCS1 (3-hydroxy-3-methylglutaryl-CoA synthase 1)
- ERAL1 (Era like 12S mitochondrial rRNA chaperone 1)
- CEP135 (centrosomal protein 135)
- ADH1B (alcohol dehydrogenase 1B (class I), beta polypeptide)
- REX1BD (required for excision 1-B domain containing)
- ADH5 (alcohol dehydrogenase 5 (class III), chi polypeptide)
- APC (APC regulator of Wnt signaling pathway)
- HEBP2 (heme binding protein 2)
- GGA2 (golgi associated, gamma adaptin ear containing, ARF binding protein 2)
- CHI3L1 (chitinase 3 like 1)
